Organism: Homo sapiens
Source: Enrichr library Diabetes Perturbations GEO 2022
Set type: genes differentially expressed in disease samples or models against controls
Resource: https://appyters.maayanlab.cloud/#/Gene_Expression_T2D_Signatures

Down-regulated or lower (146):
ACKR2, ADGB, ADORA2B, AK8, ALDH1B1, ANKRD33B, ARL11, ATP6V0D2, AUNIP, AXDND1, B3GNT7, BAALC, C1QL1, C3AR1, CACNA2D3, CAPS2, CCL3, CCR7, CD200R1, CD244, CD300LB, CDH16, CEACAM16, CEACAM20, CFAP161,
CFHR1, CKB, CLEC12A, CLEC4D, CLEC4E, CLVS2, COL6A5, COMP, CPB1, CTSS, DEPDC7, DERL3, DGKG, DPEP3, DSG3, EPN3, EXTL1, FBN2, FCRL1, FGF13, FGF20, FGFR4, FHAD1, FREM1, FUT7,
GALNT9, GCOM1, GDF15, GDF3, GEMIN4, GLP2R, GPNMB, GPR149, GPR55, GPR88, GRIP1, GSTA1, GSTA2, HCN2, HPCA, HTR7, ICAM5, IGFLR1, IL7R, ITIH4, KCNK13, KLRC2, LEFTY1, LGALS3, LILRA6,
LMNTD1, LRP2BP, LRRC7, LY6G6D, LY9, LYPD5, MDGA1, MFSD2A, MGARP, MORC1, MS4A4A, MS4A7, MYRFL, NDST3, NNMT, NOG, NPAS1, NWD1, OTUD7A, PBK, PENK, PIANP, PIK3C2G, PMIS2, PPP1R3G,
PTAFR, PTPRT, QPRT, RASAL1, RGS1, RGS17, RNF212, RSPO3, RXFP3, S100G, SDF2L1, SHCBP1L, SLC17A4, SLC26A9, SLC27A6, SLC6A7, SLC7A13, SLC7A8, SLC9A4, SLCO1C1, SMIM3, SNTG2, SP9, SPP1, STAC2,
TACR2, TFEC, TM4SF19, TMEM132E, TMEM207, TMEM236, TNFSF14, TNFSF18, TNS4, TPBG, TRAM1L1, TREM2, TRIM66, TRPC7, TTC9B, UGT1A5, UGT1A8, VIP, WT1, WWC1, ZBTB9

Gene list: GSE145070 Ctrl-vs-Bscl2f f-Ucp1Cre Mm BAT
Study: GSE145070
